# Hydroxyurea-400 mg/kg in Saline-Rat-Spleen-5d

Organism: Rattus norvegicus
Source: Enrichr library DrugMatrix
Set type: genes differentially expressed in rat or human cells and tissues after a compound
Resource: https://ntp.niehs.nih.gov/drugmatrix/

Up-regulated or higher (274):
Abhd8, Abi1, Abi3bp, Abtb2, Acaa2, Acp5, Adamtsl4, Adra1b, Aif1, Akap4, Akr1b1, Aldh3a2, Alpk3, Anapc2, Angel2, Apoe, Arf4, Arhgap39, Arl5c, Asic3, Asxl1, Atp1b1, Atp5pb, Atp6ap2, Atp6v1a,
Atp6v1f, B3gnt7, Baat, Banf1, Bin1, Bltp1, Bri3, Bud23, Bzw2, C1qb, C1qbp, C9h2orf69, Camk2g, Capn15, Capn9, Cav1, Ccl6, Ccng1, Cd48, Cd5, Cd63, Cd8a, Cdc42, Cdh1, Cdk19,
Ceacam9, Cebpd, Cept1, Chd3, Churc1, Cisd1, Clcn1, Clic2, Clk4, Cnot7, Col4a1, Cp, Cr1l, Cstb, Ctla2a, Cxcl10, Cxcl11, Cxcl16, Cxxc5, Cyb561a3, Cyp1a1, Dab2ip, Dapk1, Ddx24, Ddx6,
Dlc1, Dmac1, Dram2, Dusp2, Dusp7, Dynll1, Dyrk2, Ece1, Efr3a, Entrep3, Faap24, Fam149b1, Fcgrt, Fkbp1a, Foxa3, Fundc1, Gask1b, Gatad2b, Gdi2, Ghdc, Gldc, Glmp, Glod5, Gorasp1, Gpha2,
Gpx3, Gsta2, Gsta3, Gstp1, Gstt3, Hand1, Hfe, HIAT1, Hmga2, Hmox1, Hrg, Hrk, Hspe1, Htra1, Ibsp, Id1, Id3, Il2rb, Inhbe, Inpp5b, Ivns1abp, Jun, Katnbl1, Kcna2, Kti12,
Lage3, Laptm4b, Laptm5, Lat, Ldha, Ldhal1, LOC100125365, Lrp1, Ltbp4, Lypla2, Maf, Marcks, Mbd3, Med1, Mfge8, Mgat1, Mgat3, Mgp, Mllt6, Mmp2, Mrps5, Mtus1, Myo9a, Ndufb11, Nek7,
Nid2, Npm1, Nptxr, Npy, Nr3c1, Osbpl9, P2rx2, Pabir1, Papss1, Paqr6, Pcsk7, Pecr, Pgap6, Pilrb2l2, Pip5k1c, Pkd2, Pkib, Pklr, Plcg1, Pld2, Plpp3, Pmp22, Pola2, Polr1h, Polr2g,
Ppm1f, Ppp3ca, Ppp4r3a, Prdx1, Prpsap2, Psma1, Psma6, Psmd11, Psme1, Psme2, Ptpn6, Ptpn7, Ptprj, Pttg1ip, Rai14, Rbis, Reck, Rere, Rfx1, Rgs19, Rheb, Rhoc, Rnasek, Rpl39, Rps6,
Rrp7a, RT1-DMa, Rtn1, S100b, Sars1, Scn4a, Scn7a, Sec11a, Sec31a, Selenof, Selenop, Serp1, Serpinb9, Serpini2, Sert1, Sh2b1, Shank3, Shisa5, Shmt2, Slc7a12, Slk, Slpi, Slu7, Sms, Snn,
Sorbs2, Sox18, Sparc, Sparcl1, Spic, Spon2, Sptbn1, Srrm2, Srsf11, Sstr2, Stap1, Stat3, Stip1, Stt3b, Stx1b, Sub1, Tacr1, Tcf4, Tgfbr1, Timp2, Tjp1, Tln2, Tmed7, Tmem128, Tmem51,
Tmt1a, Tnf, Tnfrsf9, Tns1, Tor1aip1, Tpt1, Trappc2, Trappc6a, Trnt1, Tsc22d4, Tspan3, Tuba1b, Tyrobp, Ubl3, Uhrf2, Usp2, Vamp2, Vamp4, Vcam1, Vps51, Vps72, Zfp36, Zfp36l1, Zfx

Down-regulated or lower (326):
Emb, Hbs1l, Puf60, Atosb, Smap2, Rrm1, Nedd4l, Srd5a3, Tardbp, Fn3k, Ets1, Rpl10, Cdc45, Tcp11l2, Tmed2, Tln1, Acta2, Cdc25b, Uba2, Cnppd1, Ptpn18, Dek, Mthfd2, Rexo2, Samm50,
Dazap1, Ypel3, Cnn2, Anp32e, Atp6v0b, Hnrnpa1, Lrba, Pnrc2, Eif3h, Arpc1a, Prph, S100a9, Wipf1, H2ax, Septin2, Rpl23, Os9, Uqcrh, Nisch, Ctsz, Stk38, Rsad2, Arhgap45, Etf1, Snw1,
Usp7, Capg, Dnajc8, Hemgn, Carhsp1, Fech, Haus4, Fam89b, RGD1564906, Lig1, Rpl29, Dnajc9, Tmem14c, Gda, Phospho1, Prc1, LOC366772, Gata1, Akap17a, Cd37, Tubb4b, Rec114, Cdca8, Mpp1, Dhrs11,
Ypel4, Irak1, Ostf1, Wdr1, Dhrs1, Ccni, Plcl2, Lyl1, Ciao2a, Atg101, Sumo3, Lcp1, Gypc, Mier1, Abcb10, Mpst, Rpl6, Cenpt, Rgr, Diaph1, Txnip, Ccna2, Cdca4, Rassf5, Rnf10,
LOC120102456, Smco4, Cnot8, Cndp1, Mybl2, Kdelr1, Hmgb1, Gclm, Rps3a, Ncapd2, Coa4, Oxa1l, Son, Psmd2, Guk1, Fgl2, Cdr2, Flna, Eef1g, Adora3, Lamp1, Zfp638, Eef1e1, Clta, Tfrc,
Eef1b2, Prg2, Sdf2l1, Minpp1, Farsb, Raly, Ewsr1, Hnrnpk, Nfe2, Fbl, Alad, Nxt1, Amy2-ps2, Hnrnpf, Kcnn4, Nup210, Fcna, Ywhah, Gpcpd1, Cks2, Cmtr1, Dlgap5, Nap1l1, Unc93b1, Urod,
Eif5, Incenp, Isca1, Ndufs7, Stradb, Rbm17, Ifrd2, Psmb7, Tubb5, Ppp1cb, Prelid1, Clps, Nap1l4, Arhgap11a, Ubqln4, Cmpk1, Cela1, Alox15, Stmp1, Bcas2, Arhgdib, Hmgb2, Srsf5, Coa5, Ube2b,
Kifc1, Hipk1, Rps5, Exoc3l4, Fcnb, Cdkn2c, Hnrnpm, Psma5, Atp5mc1, Bnip3l, Rpl12, Cinp, Ca2, Creg1, Ran, Cdk1, Myh9, Cd53, Irf9, Gadd45a, LOC685548, Alas2, Rab8b, Ucp2, Abtb1,
Septin1, Eif3g, F5, Sdcbp, Limd2, Hspa5, Hmgn1, Prdx2, Psmd4, Jchain, Rpl32, Pnp, Copz1, Tacc3, Acyp1, Ybx1, Mkrn1, Zfp36l2, Ybx3, Lyz2, Hk1, Stmn1, Mcm5, Ptpa, Cxcl12,
RGD1561181, Lsp1, Trim28, Rps7-ps20, Tmcc2, Dohh, Trak2, Kel, Hmbs, Anapc5, Wbp2, Ptcd3, Zmat2, Lgals3bp, Mrps35, Cpa1, ELA2, Psmb4, Akr1a1, Pts, Btg2, Atp5f1d, Ptgds, Rpl10a, Fam117a,
Glul, Fam120a, Khk, H2az2, Tcf7, Pck2, Pcbp1, Mki67, Hdac1, Ctbp1, Amfr, Arf5, Rbm39, Rps17, Rps8, Dennd5a, Hopx, Ndufb8, Cpeb4, Rps19, Dut, Ip6k1, Nlgn2, Ncaph2, Xpo7,
Snx3, Smox, Bpgm, Fermt3, Slc16a1, C17h6orf62-ps1, Tagln2, Rnps1, Fcmr, Prr13, Rtl8a, Trir, Ubqln1, Psmb9, Zfp414, Rbm3, Akt2, Supt16h, Sdhb, Tsc22d1, Mdc1, Hck, Fth1, Memo1, Xpo1,
Prf1, Mmp14, Cfl1, Rps15, Rasa3, Irf7, Vipr1, Sycn, Eif4a1, Msl2, S100a4, Rack1, Atp5f1a, Prpf3, Rps20, Mxd4, Pla2g1b, Rpl35a, Furin, Hspa8, Cox7b, Snx2, Csde1, Plac8, Nop53,
Spc24
